Organism: Homo sapiens
Source: Enrichr library LINCS L1000 Chem Pert
Set type: genes differentially expressed after treatment with a drug or compound
Resource: https://clue.io/

Up-regulated or higher (136):
CEP76, RBKS, NFKBIB, SFRP1, LMX1B, ZNF451, MPZL1, NRIP3, POGLUT2, SYT11, RACGAP1, MAGI1, TJAP1, NQO2, BRD3OS, NPM1, MARS1, KLHL9, TBX10, SYTL2, HAVCR1, GTPBP8, PTMA, ASPN, TSKU,
RTN3, CYP1A2, NPR2, NRIP2, IER3, QKI, DNMT1, KCNJ13, CDH3, SULT1E1, GAPDH, DTNA, DBH, KCNJ5, VEGFA, PATJ, SYT1, CXCR5, WNT6, TBC1D1, RPAIN, P2RY13, EI24, ANXA2P1, APMAP,
IL16, CDC14B, CCND2, SOS2, TOMM34, ABHD6, PRDM10, NPRL3, ACD, PDX1, LY75, SNX11, ENPP1, FGFR4, STK17A, AGER, ITGB1BP1, YME1L1, H2BC8, SEC63, PPP1R14B, COL4A3, MOCS2, KCNMA1, PPP2R5D,
KCNJ14, RGS9, MEAK7, DENND1B, STK38, PRR16, NPM3, TM4SF1, IL22RA1, CCDC30, TAX1BP1, PCNA, IGHM, KRT19P2, KIF22, MAP2K7, IFNAR1, DBI, AOX1, ATP6V0A1, NPR1, FSD1, PSMF1, CA3, COPS8,
LGI2, IGHMBP2, TIMP3, RIPOR1, COPS7B, ZNF10, CPD, CAST, HLA-DRA, GRB7, FAM234B, PSORS1C2, LGALS8, ITPR1, OR10J1, PCBD1, ALG8, LGR4, TAPBPL, MOG, PTPN21, JAG2, TCP10L3, RELB, PRKX,
PRNP, CTSE, ARHGEF4, XPNPEP1, MAPKBP1, DPT, ITGA7, ABCB6, ADGRG1, INF2, FBXO24

Down-regulated or lower (90):
- ABCG4 (ATP binding cassette subfamily G member 4)
- ABHD5 (abhydrolase domain containing 5, lysophosphatidic acid acyltransferase)
- ACRV1 (acrosomal vesicle protein 1)
- ADA (adenosine deaminase)
- ADAM20 (ADAM metallopeptidase domain 20)
- ADD3 (adducin 3)
- ADPRH (ADP-ribosylarginine hydrolase)
- ADRB3 (adrenoceptor beta 3)
- AHNAK (AHNAK nucleoprotein)
- APEH (acylaminoacyl-peptide hydrolase)
- AQP5 (aquaporin 5)
- ARHGAP35 (Rho GTPase activating protein 35)
- ARL2BP (ARF like GTPase 2 binding protein)
- ASGR2 (asialoglycoprotein receptor 2)
- ASMT (acetylserotonin O-methyltransferase)
- ATF4 (activating transcription factor 4)
- ATP2C1 (ATPase secretory pathway Ca2+ transporting 1)
- ATP6V0E1 (ATPase H+ transporting V0 subunit e1)
- ATXN7L1 (ataxin 7 like 1)
- BABAM2 (BRISC and BRCA1 A complex member 2)
- BAX (BCL2 associated X, apoptosis regulator)
- BEND5 (BEN domain containing 5)
- BTC (betacellulin)
- BTG3 (BTG anti-proliferation factor 3)
- CA14 (carbonic anhydrase 14)
- CALCB (calcitonin related polypeptide beta)
- CASP10 (caspase 10)
- CBL (Cbl proto-oncogene)
- CBLB (Cbl proto-oncogene B)
- CCHCR1 (coiled-coil alpha-helical rod protein 1)
- CCR3 (C-C motif chemokine receptor 3)
- CD6 (CD6 molecule)
- CDKN1C (cyclin dependent kinase inhibitor 1C)
- CELSR3 (cadherin EGF LAG seven-pass G-type receptor 3)
- CENPM (centromere protein M)
- CFLAR (CASP8 and FADD like apoptosis regulator)
- CIB2 (calcium and integrin binding family member 2)
- CLDN7 (claudin 7)
- CLEC16A (C-type lectin domain containing 16A)
- CLEC4M (C-type lectin domain family 4 member M)
- COL11A1 (collagen type XI alpha 1 chain)
- COL11A2 (collagen type XI alpha 2 chain)
- CREBBP (CREB binding lysine acetyltransferase)
- CRHR1 (corticotropin releasing hormone receptor 1)
- CRNN (cornulin)
- CYLD (CYLD lysine 63 deubiquitinase)
- DDX23 (DEAD-box helicase 23)
- DLEC1 (DLEC1 cilia and flagella associated protein)
- DNAH3 (dynein axonemal heavy chain 3)
- DRD1 (dopamine receptor D1)
- EBF2 (EBF transcription factor 2)
- EGR4 (early growth response 4)
- EHD1 (EH domain containing 1)
- EPB41L1 (erythrocyte membrane protein band 4.1 like 1)
- EPB41L3 (erythrocyte membrane protein band 4.1 like 3)
- ERBB3 (erb-b2 receptor tyrosine kinase 3)
- ESS2 (ess-2 spliceosome associated protein)
- EXT2 (exostosin glycosyltransferase 2)
- FAM163A (family with sequence similarity 163 member A)
- FAM53B (family with sequence similarity 53 member B)
- GJB5 (gap junction protein beta 5)
- GLP2R (glucagon like peptide 2 receptor)
- GNB5 (G protein subunit beta 5)
- GOLGB1 (golgin B1)
- GPAA1 (glycosylphosphatidylinositol anchor attachment 1)
- GUCY1B1 (guanylate cyclase 1 soluble subunit beta 1)
- H2AC11 (H2A clustered histone 11)
- HADHB (hydroxyacyl-CoA dehydrogenase trifunctional multienzyme complex subunit beta)
- HEMK1 (HemK methyltransferase 1, mitochondrial release factors N(5)-glutamine)
- HFE (homeostatic iron regulator)
- KDELR2 (KDEL endoplasmic reticulum protein retention receptor 2)
- LST1 (leukocyte specific transcript 1)
- NALF2 (NALCN channel auxiliary factor 2)
- NTRK2 (neurotrophic receptor tyrosine kinase 2)
- NUP133 (nucleoporin 133)
- NXT1 (nuclear transport factor 2 like export factor 1)
- PGRMC1 (progesterone receptor membrane component 1)
- PPIG (peptidylprolyl isomerase G)
- TMEM267 (transmembrane protein 267)
- TOR1A (torsin family 1 member A)
- WASHC3 (WASH complex subunit 3)
- YJU2 (YJU2 splicing factor homolog)
- ZMIZ1 (zinc finger MIZ-type containing 1)
- ZNF287 (zinc finger protein 287)
- ZNF862 (zinc finger protein 862)
- ZNF91 (zinc finger protein 91)
- ZSCAN12 (zinc finger and SCAN domain containing 12)
- ZSCAN16 (zinc finger and SCAN domain containing 16)
- ZYX (zyxin)
- ZZEF1 (zinc finger ZZ-type and EF-hand domain containing 1)

Set: CPC001 HCC515 24H-cosmosiin-10.0
